# AD-79-UU60_10uM

Organism: Homo sapiens
Source: Harmonizome dataset NIBR DRUG-seq U2OS MoA Box Gene Expression Profiles
Set type: drug perturbation
Association: gene-drug perturbation associations by differential expression of gene following drug perturbation
Measurement: gene expression by RNA-seq

Dose=10uM, Het0016, 20-HETE receptor antagonist targeting CYP4A11 (Novartis, 2727594)

Increased expression (12):
- MRPL34 (mitochondrial ribosomal protein L34)
- RPLP2 (ribosomal protein lateral stalk subunit P2)
- RPL18 (ribosomal protein L18)
- PPDPF (pancreatic progenitor cell differentiation and proliferation factor)
- APRT (adenine phosphoribosyltransferase)
- RPL36 (ribosomal protein L36)
- RPS11 (ribosomal protein S11)
- EIF4EBP1 (eukaryotic translation initiation factor 4E binding protein 1)
- PGP (phosphoglycolate phosphatase)
- RPL18A (ribosomal protein L18a)
- COX8A (cytochrome c oxidase subunit 8A)
- RPS18 (ribosomal protein S18)

Link: https://pubchem.ncbi.nlm.nih.gov/compound/2727594
